Gene list: CPC006 LOVO 6H-BRD-K19295594-11.1
Species: Homo sapiens
Database: Enrichr library LINCS L1000 Chem Pert
Set type: genes differentially expressed after treatment with a drug or compound
Resource: https://clue.io/

Up-regulated or higher (86):
- ACO2 (aconitase 2)
- ADCYAP1 (adenylate cyclase activating polypeptide 1)
- ADGRE5 (adhesion G protein-coupled receptor E5)
- ADH5 (alcohol dehydrogenase 5 (class III), chi polypeptide)
- AFP (alpha fetoprotein)
- AIPL1 (AIP like 1 HSP90 co-chaperone)
- AP3S2 (adaptor related protein complex 3 subunit sigma 2)
- ASF1B (anti-silencing function 1B histone chaperone)
- ASGR2 (asialoglycoprotein receptor 2)
- ASRGL1 (asparaginase and isoaspartyl peptidase 1)
- ATF4 (activating transcription factor 4)
- BRCA2 (BRCA2 DNA repair associated)
- BTBD2 (BTB domain containing 2)
- BTBD7 (BTB domain containing 7)
- C2CD5 (C2 calcium dependent domain containing 5)
- C5 (complement C5)
- CACNG4 (calcium voltage-gated channel auxiliary subunit gamma 4)
- CACNG5 (calcium voltage-gated channel auxiliary subunit gamma 5)
- CALU (calumenin)
- CANX (calnexin)
- CASKIN2 (CASK interacting protein 2)
- CASP10 (caspase 10)
- CBLL1 (Cbl proto-oncogene like 1)
- CCL25 (C-C motif chemokine ligand 25)
- CDC14B (cell division cycle 14B)
- CDH3 (cadherin 3)
- CDHR1 (cadherin related family member 1)
- CEP104 (centrosomal protein 104)
- CIB2 (calcium and integrin binding family member 2)
- CNOT6 (CCR4-NOT transcription complex subunit 6)
- CRIPT (CXXC repeat containing interactor of PDZ3 domain)
- CTRB2 (chymotrypsinogen B2)
- CYP2W1 (cytochrome P450 family 2 subfamily W member 1)
- DCAF10 (DDB1 and CUL4 associated factor 10)
- DCAF11 (DDB1 and CUL4 associated factor 11)
- DSE (dermatan sulfate epimerase)
- EAF2 (ELL associated factor 2)
- EIF2B3 (eukaryotic translation initiation factor 2B subunit gamma)
- EMC7 (ER membrane protein complex subunit 7)
- EPOR (erythropoietin receptor)
- ERLIN1 (ER lipid raft associated 1)
- FBXL12 (F-box and leucine rich repeat protein 12)
- FPGS (folylpolyglutamate synthase)
- GATA3 (GATA binding protein 3)
- GK2 (glycerol kinase 2)
- GLP2R (glucagon like peptide 2 receptor)
- GSTZ1 (glutathione S-transferase zeta 1)
- GYS1 (glycogen synthase 1)
- HOOK2 (hook microtubule tethering protein 2)
- HSD17B11 (hydroxysteroid 17-beta dehydrogenase 11)
- INHBE (inhibin subunit beta E)
- ITGB5 (integrin subunit beta 5)
- JUN (Jun proto-oncogene, AP-1 transcription factor subunit)
- KAT6A (lysine acetyltransferase 6A)
- LAGE3 (L antigen family member 3)
- MAIP1 (matrix AAA peptidase interacting protein 1)
- MARS1 (methionyl-tRNA synthetase 1)
- MNAT1 (MNAT1 component of CDK activating kinase)
- MVB12B (multivesicular body subunit 12B)
- NAV2 (neuron navigator 2)
- NMT1 (N-myristoyltransferase 1)
- NOS3 (nitric oxide synthase 3)
- NOX1 (NADPH oxidase 1)
- NPAS1 (neuronal PAS domain protein 1)
- NRIP3 (nuclear receptor interacting protein 3)
- NRP1 (neuropilin 1)
- OGFRL1 (opioid growth factor receptor like 1)
- OXA1L (OXA1L mitochondrial inner membrane insertase)
- PHKB (phosphorylase kinase regulatory subunit beta)
- PPARG (peroxisome proliferator activated receptor gamma)
- PRKAG2 (protein kinase AMP-activated non-catalytic subunit gamma 2)
- RBM15B (RNA binding motif protein 15B)
- RRP8 (ribosomal RNA processing 8)
- SLC35A3 (solute carrier family 35 member A3)
- SNCA (synuclein alpha)
- SPATA6 (spermatogenesis associated 6)
- TCERG1 (transcription elongation regulator 1)
- TM4SF1 (transmembrane 4 L six family member 1)
- TMEM97 (transmembrane protein 97)
- TP53BP1 (tumor protein p53 binding protein 1)
- TRIM13 (tripartite motif containing 13)
- UBE2C (ubiquitin conjugating enzyme E2 C)
- UBQLN2 (ubiquilin 2)
- VCAM1 (vascular cell adhesion molecule 1)
- ZNF821 (zinc finger protein 821)
- ZNF862 (zinc finger protein 862)

Down-regulated or lower (61):
- AFM (afamin)
- AHNAK (AHNAK nucleoprotein)
- ANO10 (anoctamin 10)
- APBB2 (amyloid beta precursor protein binding family B member 2)
- ARF6 (ARF GTPase 6)
- ARHGAP28 (Rho GTPase activating protein 28)
- ARMH3 (armadillo like helical domain containing 3)
- BBS4 (Bardet-Biedl syndrome 4)
- BGN (biglycan)
- BIRC3 (baculoviral IAP repeat containing 3)
- BSPRY (B-box and SPRY domain containing)
- CACNA1C (calcium voltage-gated channel subunit alpha1 C)
- CCHCR1 (coiled-coil alpha-helical rod protein 1)
- CD63 (CD63 molecule)
- CD8A (CD8 subunit alpha)
- CDK2 (cyclin dependent kinase 2)
- CMA1 (chymase 1)
- COLGALT2 (collagen beta(1-O)galactosyltransferase 2)
- CORO1A (coronin 1A)
- CUL3 (cullin 3)
- DICER1 (dicer 1, ribonuclease III)
- DNAH3 (dynein axonemal heavy chain 3)
- DNAJC9 (DnaJ heat shock protein family (Hsp40) member C9)
- DTNA (dystrobrevin alpha)
- GLO1 (glyoxalase I)
- GM2A (ganglioside GM2 activator)
- GNAS (GNAS complex locus)
- GPR65 (G protein-coupled receptor 65)
- GYG2 (glycogenin 2)
- H2BC8 (H2B clustered histone 8)
- HAVCR1 (hepatitis A virus cellular receptor 1)
- HOXA11 (homeobox A11)
- HTR5A (5-hydroxytryptamine receptor 5A)
- IL21R (interleukin 21 receptor)
- JADE2 (jade family PHD finger 2)
- KAT7 (lysine acetyltransferase 7)
- KHDRBS3 (KH RNA binding domain containing, signal transduction associated 3)
- MACF1 (microtubule actin crosslinking factor 1)
- MBNL1 (muscleblind like splicing regulator 1)
- NCK2 (NCK adaptor protein 2)
- OCM2 (oncomodulin 2)
- OLFML2B (olfactomedin like 2B)
- PDE4DIP (phosphodiesterase 4D interacting protein)
- PKLR (pyruvate kinase L/R)
- PMS2P5 (PMS1 homolog 2, mismatch repair system component pseudogene 5)
- PRY (PTPN13 like Y-linked)
- RAB11FIP2 (RAB11 family interacting protein 2)
- RBMS1 (RNA binding motif single stranded interacting protein 1)
- SHTN1 (shootin 1)
- TGFB1 (transforming growth factor beta 1)
- TICAM1 (TIR domain containing adaptor molecule 1)
- VIPAS39 (VPS33B interacting protein, apical-basolateral polarity regulator, spe-39 homolog)
- ZNF586 (zinc finger protein 586)
- ZNF93 (zinc finger protein 93)
- ZNHIT1 (zinc finger HIT-type containing 1)
- ZPBP (zona pellucida binding protein)
- ZRSR2 (zinc finger CCCH-type, RNA binding motif and serine/arginine rich 2)
- ZSCAN12 (zinc finger and SCAN domain containing 12)
- ZSCAN16 (zinc finger and SCAN domain containing 16)
- ZYX (zyxin)
- ZZEF1 (zinc finger ZZ-type and EF-hand domain containing 1)
